Gene list: GPR174 knockdown 96h HCC515
Species: Homo sapiens
Database: Enrichr library L1000 Kinase and GPCR Perturbations
Set type: genes differentially expressed after knockdown, knockout, mutation or overexpression of the named gene
Resource: https://clue.io/

Up-regulated or higher (300):
TWF1 XPNPEP3 PSMD14 RPL13 CALCA FLRT1 INTS11 SERGEF TAF4 EGLN2 MARCHF5 ACSL4 EIF1 STX7 GNB5 COA7 BCAT2 TOP3A CSPP1 EIF3M LRRC42 YY2 TNXB GLA PWP1
DCLK1 ATG10 WASF2 GPR39 HLA-DMA STAM TBR1 KCNK15 HPS4 ERC2 MGAT4A TNRC6B PCSK6 SLC9A3 GNAS CSH2 FSHB PGS1 MAEA BIRC5 ACACA GID4 CCNP CAPZB FBXL5
POLL NOS1AP TRAPPC2L CREBBP ZNF140 TPM2 ALK SNAPC4 ABCB11 PYGM TMED10 MEX3D C9 FAAH RPL21 RPL30 IMPA1 PTEN RBCK1 XAF1 HIC2 GDPD5 COPS3 VPS35 PPP2R2B
GLB1L2 ACHE TAC3 TRIT1 RPS21 EPB41L5 RERGL BICRA SBSPON RRP7A LAMC3 APC2 PSME2 MMRN2 CACNB2 ASIC2 TRPC4 ECHDC3 CRYZL1 FRS2 EEF1A1 RPL23A MIA2 SLC27A5 UBE2K
MB PARD6B ADAP1 GTF3C1 STX3 POT1 CCNO RBP3 PEX26 GPC1 LILRB1 RPS4X CACNG1 SMR3A TUG1 EPHA5 TGFB3 PPID B3GNT3 PSEN1 HMGB3P1 MC3R RBM42 NKX2-5 CTBP2
ZSCAN16 SLC25A16 PSEN2 UTF1 GIT2 ZNF778 GREB1 ACSBG1 LAT2 RUBCN MYL12B FRY MLYCD MARK4 TMSB10 NTRK3 TBCA LPO COPS2 ATXN7L1 MRPL40 GLP2R PLPPR2 PSMA6 ZNF629
ATF6B ARFIP1 TKT HCG4 LIPA FGD1 NPEPPS E2F5 RERE IL21R TCP1 PRKAB2 ACOX3 RPS19 NPY6RP ATF5 KRT34 GNG3 ODR4 MYL12A STARD13 ZNF44 SCAMP1 RWDD2A LCMT1
CENPC HPS6 KIAA1661 SLC25A17 ETV3 PRRC2A ATP6V1D UQCRC2 PI15 APOL2 DNAH9 IFIT2 CCT8 PAWR PKP4 MPDZ EXT2 TPTE GPRIN2 AGXT PLPPR1 CITED1 IBTK CDS1 LRRC23
PPCDC BLCAP SLC2A9 COPB2 DNAJC1 DCTN6 TBC1D22A CEP43 PRPF18 UEVLD SPA17 GOT1 BMP10 UBAP2L FLJ20712 SOD2 NT5C2 PICALM FAM174B IL21 AFF4 SARDH STK25 GIPR GPR4
MIPEP NFATC2IP POMC SERTAD3 CDS2 RAD51 FGL1 NDST1 GCK R3HCC1L ZNHIT2 BRF1 RBMS2 SLC35F6 UBN1 CCR1 VTI1B GPR173 LRRC3 COQ7 MBP FOLR3 PKD1P1 XKR8 UGT2B4
GREM2 RPS7 GABARAPL1 GHRHR PITPNA CBY1 LDB3 ZC3H3 CBLB PRPS1 RPS12 FHIT CSN1S1 PRSS23 TBC1D9 TCIRG1 TUFT1 SEMA4G PKN2 MERTK HMGCS1 MTPAP CSRP2 HPF1 CD320
UBE2O DYSF VENTX AAMP ACTB UBQLN4 IFT38 ST8SIA4 PNPLA3 PIERCE1 NME5 NOL7 SNX29 EXOC7 UCK2 STXBP2 NPPB PRPF38B SCARB1 MGMT RRAGB LIPC HERC6 PRPH2 OR3A3

Down-regulated or lower (300):
EIF5A2, IDS, PDIA4, ZNF385D, BCORL1, LOC100127886, ART1, ATP8B2, DEXI, CDK6, RAB38, UXT, GORASP2, LY6G6E, SEC22A, PI4KB, TMEFF1, GTF3C3, CLPTM1, THRA, ZSCAN2, FBXO3, FAM110D, GDNF, LDHAL6B,
LZTS1, LMO7, ARHGEF9, RPGRIP1, HABP4, SF3B3, H4C2, LINC00574, PTCD2, SMUG1, RECQL4, CAPN2, NDFIP1, FGF1, MUM1, TMEM212, PPEF2, CMKLR2, PRDX6, PLEKHA8P1, LIME1, PNLIP, SLC6A4, BEGAIN, TRDN,
PPP1R3A, H4C5, RESF1, STX2, CD101, H3-3B, ENTREP3, LPCAT3, ABCB1, RAPGEFL1, SHOX, CLEC4M, PPP2CB, PLAT, CRYGA, ZNF365, SMARCA2, GJA8, TAOK3, CT62, TFDP3, ZNF324, WFDC8, NOL8, ZNF276,
NCDN, LOC647070, SIGLEC6, TLE5, MRPS34, ANKS1B, SREK1, IDUA, HTR7, LINC00474, PHLDA1, ST8SIA1, SHC3, POM121L9P, CCNJL, PLP2, C2CD5, GPN2, MRTFB, ANXA2, PLXDC1, JUND, TCAP, SNX29P2, SLC35G2,
ADAM22, ASIC3, DCAF1, PAK5, PCDHA2, CBX2, MTNR1B, ITGA10, RRM2, PSME3IP1, LRRC37BP1, INPP1, HNF4G, P2RY10, TBC1D2B, CORT, C22orf31, PRMT7, MOK, CT55, ONECUT2, LOC646934, P3H1, MSI1, AFAP1,
DDX49, SLC12A1, RARS2, AKIRIN2-AS1, SLC1A1, PDGFRA, CD3G, CTC1, NPHP1, EPM2A, PPP6R3, LOC100507009, SLC5A4, TEDC2, FLJ21369, LIMA1, LOC730227, NOL10, GRM6, ZNF460, NDUFA1, CYP2B6, FOXN2, ABI2, OR12D2,
TNFSF11, WDR77, CBX5, HIVEP1, OR2H1, RSU1, LRRTM2, RGP1, ZDHHC6, SF3B2, PARP6, LY9, RUSF1, TGFB1I1, BCL9, TBC1D22B, TCL6, KLRC4, KCNC3, PATZ1, C1orf216, TTTY2, NDST2, AKR1A1, LYZL6,
LRRC20, PIGT, SMG6, COL13A1, OR7E19P, PIP5K1C, HDAC3, VIL1, SCTR, SH2D1A, SMAD4, RPS10, H3C8, LAMTOR2, TUBB6, ITK, ZBTB39, KCNG1, HUNK, EIF4G2, PLSCR3, CLN6, CA12, SNRNP40, RNF113A,
PKIA, ST20, XIAP, FNBP4, KIR3DX1, RNLS, LRRC8E, GRIK1, DNASE1L1, SRR, ERAP1, FBXO24, HAUS5, MAPK13, SLC25A20, EDEM1, TTI2, GSN-AS1, CD44, LOC282997, EPYC, CALD1, OTUD7B, FRK, LOC100129250,
SKP1, CUL4B, IL1RAPL1, ELSPBP1, WIPF1, SLC20A2, TMEM109, MYH2, GABPB1, PLA2G10, C3orf36, GUCY2C, PIK3CG, CASC3, SDC1, MAMLD1, MYBBP1A, MAGED2, MMP27, TSC22D4, PGRMC1, TOX, TEX13B, B4GALT6, DOLPP1,
TEX261, ZNF484, IK, NR5A1, LOC339290, ASTN1, PHF1, NHP2, GAPDH, SSRP1, ARAF, RHBDL1, SBF1, WDR83OS, DLX6, ATAD2B, IL11, ROBO3, PIK3R4, FHOD1, CHRD, SNTB2, KLHL23, SPTLC3, RPS13,
THYN1, CYLD, CD63, F2RL3, GOT2, LINC00837, GPR6, NOX1, ZNF8, PAGR1, GABRG3, SAP30, ZNF3, H3-4, BRD1, FBLN2, C10orf88, RASSF8, AURKC, USP19, COL21A1, BMP8B, SCRG1, NEU2, VEZF1
